Organism: Homo sapiens
Source: Enrichr library LINCS L1000 Chem Pert
Set type: genes differentially expressed after treatment with a drug or compound
Resource: https://clue.io/

Up-regulated or higher (61):
- ABL1 (ABL proto-oncogene 1, non-receptor tyrosine kinase)
- ADARB1 (adenosine deaminase RNA specific B1)
- AK2 (adenylate kinase 2)
- ALDH9A1 (aldehyde dehydrogenase 9 family member A1)
- ALDOA (aldolase, fructose-bisphosphate A)
- ALOX5AP (arachidonate 5-lipoxygenase activating protein)
- AP1S1 (adaptor related protein complex 1 subunit sigma 1)
- APEH (acylaminoacyl-peptide hydrolase)
- ARHGAP12 (Rho GTPase activating protein 12)
- ARHGAP28 (Rho GTPase activating protein 28)
- ASMT (acetylserotonin O-methyltransferase)
- ASPN (asporin)
- ATP2B1 (ATPase plasma membrane Ca2+ transporting 1)
- ATP6V0E1 (ATPase H+ transporting V0 subunit e1)
- BATF (basic leucine zipper ATF-like transcription factor)
- C1QB (complement C1q B chain)
- CA12 (carbonic anhydrase 12)
- CACYBP (calcyclin binding protein)
- CAPN9 (calpain 9)
- CASP10 (caspase 10)
- CBFA2T2 (CBFA2/RUNX1 partner transcriptional co-repressor 2)
- CDC14A (cell division cycle 14A)
- CDC14B (cell division cycle 14B)
- CFAP45 (cilia and flagella associated protein 45)
- CLEC1B (C-type lectin domain family 1 member B)
- CLN5 (CLN5 lysosomal BMP synthase)
- CLPX (caseinolytic mitochondrial matrix peptidase chaperone subunit X)
- COPS8 (COP9 signalosome subunit 8)
- CR2 (complement C3d receptor 2)
- DICER1 (dicer 1, ribonuclease III)
- DLGAP4 (DLG associated protein 4)
- DSG2 (desmoglein 2)
- DUSP6 (dual specificity phosphatase 6)
- EI24 (EI24 autophagy associated transmembrane protein)
- ENPP1 (ectonucleotide pyrophosphatase/phosphodiesterase 1)
- EP400 (E1A binding protein p400)
- FUBP1 (far upstream element binding protein 1)
- GMDS (GDP-mannose 4,6-dehydratase)
- GMNN (geminin DNA replication inhibitor)
- GNA11 (G protein subunit alpha 11)
- GNB1L (G protein subunit beta 1 like)
- GUF1 (GTP binding elongation factor GUF1)
- GYS1 (glycogen synthase 1)
- HBS1L (HBS1 like translational GTPase)
- ITGA4 (integrin subunit alpha 4)
- KARS1 (lysyl-tRNA synthetase 1)
- MEAK7 (MTOR associated protein MEAK7)
- NAXD (NAD(P)HX dehydratase)
- NOTCH1 (notch receptor 1)
- NPBWR2 (neuropeptides B and W receptor 2)
- NRF1 (nuclear respiratory factor 1)
- NRSN2 (neurensin 2)
- NRTN (neurturin)
- PPP2R5D (protein phosphatase 2 regulatory subunit B'delta)
- RAB11B (RAB11B, member RAS oncogene family)
- RARB (retinoic acid receptor beta)
- SMC1A (structural maintenance of chromosomes 1A)
- ST8SIA3 (ST8 alpha-N-acetyl-neuraminide alpha-2,8-sialyltransferase 3)
- VPS26C (VPS26 endosomal protein sorting factor C)
- ZWILCH (zwilch kinetochore protein)
- ZWINT (ZW10 interacting kinetochore protein)

Down-regulated or lower (5):
B4GALT7 CEP135 CREBBP PAGR1 STAT5B

Gene list: CPC004 PC3 24H-sertraline hydrochloride-10.0
